Gene list: CPC005 HT29 6H-reserpine-10.0
Species: Homo sapiens
Database: Enrichr library LINCS L1000 Chem Pert
Set type: genes differentially expressed after treatment with a drug or compound
Resource: https://clue.io/

Up-regulated or higher (50):
APOOL, ARIH1, ARTN, ASPH, ATP2B4, ATRX, AURKA, B4GALT7, BLVRA, CBLL1, CD55, CHRD, CTSL, CYP51A1, DAP, DCAF6, DDB2, DGCR6L, DHRS2, DPT, DPY19L1, DUT, EPB41L2, ETF1, GPX3,
HBS1L, HESX1, HTR5A, IFT81, INVS, ITGBL1, KAZALD1, KIAA0753, KLHL22, KLHL23, LBR, MAGOHB, MAP1A, MOG, MYCBP, NR0B2, NRG1, OTUB1, P2RY13, RNF34, TRPV6, ZNF783, ZNF79, ZNHIT2, ZNHIT6

Down-regulated or lower (33):
FGFR3, DLGAP4, NUS1P3, CCDC85B, ENPP1, RECK, ASRGL1, EGFR, CHCHD7, MISP, CBL, AP3S2, NOP14-AS1, CACNA1I, HLF, GJB3, MAPKAPK2, PIN1, PRKACA, CASKIN2, CCL18, INPP1, NALF2, CBLB, CRIM1,
PRAF2, AQP5, COX7A2, WASHC3, LINC00588, HLTF, COX7B, LINC00652
